Gene list: Pimitespib_SW 1271
Species: Homo sapiens
Database: Harmonizome dataset Tahoe Therapeutics Tahoe 100M Perturbation Atlas
Description: Pimitespib perturbation in SW 1271 cell line (Tahoe Therapeutics)
Set type: drug perturbation
Association: gene-drug perturbation associations by differential expression of gene following drug perturbation
Measurement: gene expression by RNA-seq

Increased expression (100):
- HSP90AA1 (heat shock protein 90 alpha family class A member 1)
- GAPDH (glyceraldehyde-3-phosphate dehydrogenase)
- HSP90AB1 (heat shock protein 90 alpha family class B member 1)
- ZSWIM6 (zinc finger SWIM-type containing 6)
- PKM (pyruvate kinase M1/2)
- INTS6 (integrator complex subunit 6)
- BIRC3 (baculoviral IAP repeat containing 3)
- CRIM1 (cysteine rich transmembrane BMP regulator 1)
- B2M (beta-2-microglobulin)
- GBE1 (1,4-alpha-glucan branching enzyme 1)
- HIVEP2 (HIVEP zinc finger 2)
- SQSTM1 (sequestosome 1)
- CD44 (CD44 molecule (IN blood group))
- PPP1R15A (protein phosphatase 1 regulatory subunit 15A)
- ENO1 (enolase 1)
- HNRNPA2B1 (heterogeneous nuclear ribonucleoprotein A2/B1)
- ARIH1 (ariadne RBR E3 ubiquitin protein ligase 1)
- CXCL8 (C-X-C motif chemokine ligand 8)
- APLP2 (amyloid beta precursor like protein 2)
- PABPC1 (poly(A) binding protein cytoplasmic 1)
- RORA (RAR related orphan receptor A)
- BICD1 (BICD cargo adaptor 1)
- DNAJB1 (DnaJ heat shock protein family (Hsp40) member B1)
- LOC102724023 (glutamine amidotransferase class 1 domain containing 3B)
- GOLGB1 (golgin B1)
- ASPH (aspartate beta-hydroxylase)
- HSP90B1 (heat shock protein 90 beta family member 1)
- MKLN1 (muskelin 1)
- TPI1 (triosephosphate isomerase 1)
- SLC38A2 (solute carrier family 38 member 2)
- ABTB2 (ankyrin repeat and BTB domain containing 2)
- AHNAK (AHNAK nucleoprotein)
- OXSR1 (oxidative stress responsive kinase 1)
- PTK2 (protein tyrosine kinase 2)
- HERC4 (HECT and RLD domain containing E3 ubiquitin protein ligase 4)
- BABAM2 (BRISC and BRCA1 A complex member 2)
- TXNIP (thioredoxin interacting protein)
- ATP1B3 (ATPase Na+/K+ transporting subunit beta 3)
- TES (testin LIM domain protein)
- EFL1 (elongation factor like GTPase 1)
- UACA (uveal autoantigen with coiled-coil domains and ankyrin repeats)
- RBPJ (recombination signal binding protein for immunoglobulin kappa J region)
- NAV3 (neuron navigator 3)
- EMP1 (epithelial membrane protein 1)
- GLS2 (glutaminase 2)
- LDHA (lactate dehydrogenase A)
- UBC (ubiquitin C)
- SCAPER (S-phase cyclin A associated protein in the ER)
- RTN4 (reticulon 4)
- PRRC2C (proline rich coiled-coil 2C)
- ACAP2 (ArfGAP with coiled-coil, ankyrin repeat and PH domains 2)
- HSPH1 (heat shock protein family H (Hsp110) member 1)
- YWHAE (tyrosine 3-monooxygenase/tryptophan 5-monooxygenase activation protein epsilon)
- RPL7 (ribosomal protein L7)
- DENND4A (DENN domain containing 4A)
- MAP4K4 (mitogen-activated protein kinase kinase kinase kinase 4)
- CNKSR3 (CNKSR family member 3)
- SEMA3C (semaphorin 3C)
- ITGA6 (integrin subunit alpha 6)
- MAP1B (microtubule associated protein 1B)
- TMBIM6 (transmembrane BAX inhibitor motif containing 6)
- SREK1 (splicing regulatory glutamic acid and lysine rich protein 1)
- CPNE1 (copine 1)
- ERCC6L2 (ERCC excision repair 6 like 2)
- KIF1B (kinesin family member 1B)
- NSUN6 (NOP2/Sun RNA methyltransferase 6)
- GTF2F2 (general transcription factor IIF subunit 2)
- HSPA1A (heat shock protein family A (Hsp70) member 1A)
- TOR1AIP2 (torsin 1A interacting protein 2)
- EIF4G1 (eukaryotic translation initiation factor 4 gamma 1)
- EGR1 (early growth response 1)
- OTUD4 (OTU deubiquitinase 4)
- TM9SF4 (transmembrane 9 superfamily member 4)
- NFKBIA (NFKB inhibitor alpha)
- POFUT4 (protein O-fucosyltransferase 4)
- NFAT5 (nuclear factor of activated T cells 5)
- NIPBL (NIPBL cohesin loading factor)
- GPHN (gephyrin)
- MED13L (mediator complex subunit 13L)
- TRIO (trio Rho guanine nucleotide exchange factor)
- SIK2 (salt inducible kinase 2)
- SPTAN1 (spectrin alpha, non-erythrocytic 1)
- VPS13D (vacuolar protein sorting 13 homolog D)
- GMDS (GDP-mannose 4,6-dehydratase)
- KTN1 (kinectin 1)
- RPS12 (ribosomal protein S12)
- MTPN (myotrophin)
- RPS3 (ribosomal protein S3)
- ELOF1 (elongation factor 1)
- IFIT2 (interferon induced protein with tetratricopeptide repeats 2)
- GULP1 (GULP PTB domain containing engulfment adaptor 1)
- ATXN7 (ataxin 7)
- SMAP1 (small ArfGAP 1)
- NR4A3 (nuclear receptor subfamily 4 group A member 3)
- DEK (DEK proto-oncogene)
- RPL21 (ribosomal protein L21)
- PEAK1 (pseudopodium enriched atypical kinase 1)
- RPS6 (ribosomal protein S6)
- KPNA4 (karyopherin subunit alpha 4)
- SKIL (SKI like proto-oncogene)

Decreased expression (100):
VIM, TMSB10, ZC3HAV1, BASP1, RBM39, PHLDB2, HILPDA, PDE4D, TAS2R14, CBFA2T2, ITCH, IGFBP3, AGAP1, TOP2A, CAPRIN2, MT2A, AKAP13, ERRFI1, KDM3A, TAF1D, DDX17, HOOK2, MCTP1, SEMA4B, LMO7,
PLOD2, GNAS, IL1RAP, ZMYND8, PPFIA1, RBM25, IGF2, CAP1, UBE2K, SMURF1, CHD1, TM4SF1, IQGAP1, CKAP2, ABL1, CEP170, TAF15, LPP, XRN1, KIAA1328, RAB7A, MAP3K5, ACTN1, UBE2E2, PNRC1,
ABI1, TPT1, ARHGEF28, NAV2, RIN2, SIPA1L3, SDC4, MACF1, RABGEF1, IGF2BP3, KIF5B, SCD, PTMA, NALCN, PCCA, PARD3, GCC2, STRN3, GPC6, ANLN, PBX3, NUCKS1, LRCH3, RNF213, CNOT2,
NCEH1, NDRG1, RTN3, PDCD6IP, ITSN2, RB1CC1, ELF2, MYH9, CAVIN1, HDLBP, NAMPT, RICTOR, PSMF1, CDH4, ANKHD1, NEMF, MAPKAP1, NF1, COPB2, BHLHE40, PLEKHB2, MYOF, TMEM123, AKT3, TMEM44
